Vitro Interrogating Non-Alcoholic Steatohepatitis GSE89063 1
Homo sapiens, Enrichr library RNAseq Automatic GEO Signatures Human

Study: GSE89063
Set type: genes differentially expressed between conditions of a GEO RNA-seq study

Up-regulated or higher (250):
AC004381.6 AC008072.1 ADAMTS6 AKR1C6P AKR1E2 AL022067.1 AL136097.1 ANKRD19P AOPEP AP3M2 APOBEC3C ARG1 ARHGEF10 ARID5B ARMC2 ARPC4-TTLL3 ASB14 B3GNT4 BBOF1 BBS12 BEND6 BLMH BNIP3P5 BORA BRAP
BRIP1 BST2 BTBD8 C10orf88 C1D C8orf34 CALR4P CASP9 CATIP CC2D2A CCDC134 CCDC162P CCDC18 CCDC183 CCDC200 CCDC80 CD22 CD226 CD3G CD84 CDIN1 CDK3 CDKN3 CENPC CENPL
CEP135 CEP55 CFHR1 CLEC3A CLMP CLSPN CNTD1 CPVL CRPPA CSGALNACT1 CSMD3 CSNK1G3 CTAGE4 CYB5R2 DCLRE1B DNAJA4 DUSP12 EAF2 EIF3C EIF3FP3 EMILIN2 EPPIN EXOG EYS FAM180A
FAM86FP FANCM FBXO36 FCHSD1 FCRL5 FGF11 FGFBP3 FRRS1L FTH1P2 GAS1 GATD3 GBP5 GIMAP2 GLT1D1 GNRHR2 GSTA4 GTF3C3 GTSE1 H3C6 HACD4 HEBP1 HHIP HMGB2 HMMR HNRNPCP7
ICA1L IFI27L1 IFITM2 IGFL4 IRAK3 ITGA9 KCNJ6 KCNK1 KDM4D KIF23 KIF2C KRABD4 LA16C-431H6.6 LDAF1 LDHAL6CP LIN9 LINC02210 LPCAT2 LRP8 LYPD5 MEAF6 MED13L MED27 MMS22L MPP3
MTCP1 NBPF25P NMRK1 NPAP1 NRSN2 NT5C1B NUDT13 NUF2 NUP62CL OAZ3 OLFML2A OSBPL10 PCDH12 PDE7B PDGFRL PDLIM1P4 PHKG1 PI4KAP2 PIGP PIH1D2 PIP5K1A PLLP POPDC1 PPIL3 PPP2R5E
PPP3CB PPP5D1P PRC1 PRIM2 PRSS16 PTP4A2P1 PZP2P RAD1 RASA4B RBPMS2 RCOR1 REP15 RFPL3S RNF2 ROR1 RP11-10O17.1 RP11-1223D19.1 RP11-234B24.6 RP11-366M4.11 RP11-382A20.3 RP11-467J12.4 RP11-47I22.4 RP11-673C5.1 RP11-835E18.4 RP11-849H4.2
RP13-210D15.8 RP3-449O17.1 RP4-539M6.19 RP4-777O23.3 RP9 RPL17-C18orf32 RPL39L SAR1A SCARF2 SCN3B SCRG1 SEPTIN14P19 SERF1A SERP2 SGO2 SIK2 SIN3A SIRPB1 SLC25A40 SLC45A2 SMAD3 SMN2 SPDL1 SPPL3 SRP54-AS1
SSUH2 ST8SIA5 STIL SUZ12P1 TBX2 TCFL5 TECRP1 TEK TIGD7 TIPE3 TLK2 TMED6 TMEM44 TMX2P1 TPH2 TPTE2P2 TRAIP TRIM4 TRIT1 TSACC TSPAN13 TSSC2 TVP23C-CDRT4 UBE3D USO1
VILL WDHD1 ZBTB44 ZNF112 ZNF124 ZNF177 ZNF182 ZNF189 ZNF222 ZNF30 ZNF300P1 ZNF320 ZNF385D ZNF410 ZNF432 ZNF468 ZNF572 ZNF577 ZNF625-ZNF20 ZNF649 ZNF667 ZNF670 ZNF713 ZNF77 ZSWIM5

Down-regulated or lower (250):
ABC13-47488600E17.1, ABHD16B, AC004556.1, AC005077.14, AC011043.1, AC016708.2, AC213203.1, ACSF3, ADCK5, AGAP7P, AHDC1, ALDH16A1, ALG12, ALG1L1P, ANKRD18A, ANKRD20A7P, ANKS1B, ANXA8, ANXA8L1, APBA3, AQP1, ARHGAP10, ARHGAP39, ARHGAP45, ARHGEF34P,
B3GALT6, B4GALNT1, BBOX1, BCL2, BICRA, BSPRY, C19orf25, C21orf140, CAMTA2, CAPN10, CAPN15, CD320, CDCA4, CHMP6, CHRM3, CHURC1-FNTB, CLDN3, CLIC6, CLP1, COL4A3, COL5A3, CRCT1, CTC-575D19.1, CTNND2, CYBC1,
CYP4F60P, DDIAS, DGKQ, DLL1, DPM3, DUS3L, DUXAP9, DYNC2I2, EDA, EEFSEC, EHF, EID2B, EIF2B2, EIF2S3B, EIF5AL1, ELFN2, ELOVL7, ERVMER34-1, EXD3, EYA2, FADS6, FAM124B, FAM153A, FAM53A, FHL2,
GABRE, GLIS2, GPANK1, GRID1, GTF2H2B, GUSBP3, HAVCR1, HGH1, HSP90AA6P, HSPA6, IFT140, IL1R2, INTS15, IQCN, ITGB1P1, ITGB3BP, JMJD4, JOSD2, KCTD15, KIF20B, KLHL29, KMT2D, KRT80, LDHAP4, LDHAP7,
LGALS9C, LIME1, LIMK1, LINGO4, LRRC9, MAFK, MAP3K14, MCTP2, MECP2, MED22, MESP1, MICOS13, MIGA2, MMP17, MRPL43, MT1P3, MTCL1, MUC6, NBPF3, NFKBIL1, NOL4, NOTCH1, NPHP4, NPIPA5, NPIPA8,
NRG1, NRL, NT5C, NUDCD3, OPRPN, OR2A20P, P2RY2, PCDHA13, PCDHAC1, PCDHAC2, PCDHGA2, PCDHGA8, PCDHGB3, PDPK2P, PEX11G, PEX16, PGAP4, PGBD3, PHC1P1, PHRF1, PIGU, PIH1D1, PITX2, PKD1P1, PKD1P5,
PLEKHG5, PLXNA1, PMF1-BGLAP, PMS2P6, PNMA6A, PNMA8A, PNP, POLL, POLRMTP1, PORCN, PPIAP22, PPP1R16A, PPP1R9A, PPP5C, PRAMEF10, PREX2, PRKD1, PRR7, PTDSS1, PTK6, PTRH1, PYCR3, RAB4B-EGLN2, RABEPK, RASA4CP,
RBM15B, RDH5, RELN, RELT, RHEX, ROBO1, RP11-1070B7.1, RP11-1070B7.2, RP11-1070B7.3, RP11-108O10.8, RP11-1212A22.1, RP11-467L13.5, RP11-565P22.6, RP11-680G24.4, RP11-958N24.1, RP11-958N24.2, RP4-583P15.14, RP4-669P10.19, RP5-1022E24.6, RP5-1187M17.10, RP5-850E9.3, RPL13P12, RPS6KA1, RPS6KL1, RRP7A,
SELENOI, SFRP4, SGCE, SGF29, SLC12A8, SMG5, SMN1, SNX11, SNX29, SOX6, SPDYE17, SPRN, SSTR1, ST18, STOML1, SURF2, SV2B, SYS1, SYT9, TBC1D3L, TENM2, TFEB, THEM6, TLR3, TMEM150B,
TMEM201, TNFRSF10A, TNRC18, TPRA1, TRHDE, TRIM67, TRMT2A, TRPV3, TSSK6, TYW1B, UFSP1, UQCC3, UQCC4, UQCRFS1P1, VCF2, WDR4, WFIKKN1, XXBAC-BPG246D15.9, ZAN, ZIC1, ZIC4, ZKSCAN5, ZNF205, ZNF71, ZNRD2
